# LJP005 HCC515 24H-PD-184352-3.33

Organism: Homo sapiens
Source: Enrichr library LINCS L1000 Chem Pert
Set type: genes differentially expressed after treatment with a drug or compound
Resource: https://clue.io/

Up-regulated or higher (95):
GSN TAX1BP3 FGG SORBS2 CAPN1 KRT19 MSMO1 SYBU TP53I3 CRIP1 ALDH1A1 EIF1AY SULT1A1 FGB CD24 RPS4Y1 PDZK1IP1 DDAH2 CDKN2A NUPR1 IFIT1 ABAT BAMBI CRELD2 IGHD
BBLN CP MXRA5 ANXA4 ZNF91 XBP1 MYLK TNFAIP2 RBKS FGA NEBL HSPB1 KRT4 IDI1 IGL CRYAB CA12 SHANK2 DNAJB9 C3 MUC1 PECAM1 TOX3 DDX3Y C1S
JUP SEL1L3 CLU SCNN1A PLXNB2 LBH OLFML2A IFI27 KRT23 MMP7 TSPAN13 TNS3 RHOB KRT14 ADGRG1 CYP4B1 STAT1 PACSIN2 NEU1 HMOX1 KDM5D MYL9 DDX17 PRSS23 IDH1
EPHX1 BLVRB IGLJ3 PIK3R3 HMGCS1 ADGRG2 H2BC5 CDH1 IFIT3 CAT UCP2 IGFBP7 SLPI KRT5 DEFB1 SQLE DNAJC12 HSPA1A KRT7 HMGN3

Down-regulated or lower (60):
- PDE4DIP (phosphodiesterase 4D interacting protein)
- PHLDA1 (pleckstrin homology like domain family A member 1)
- ARL4C (ARF like GTPase 4C)
- SPRY2 (sprouty RTK signaling antagonist 2)
- STK17A (serine/threonine kinase 17a)
- MYBL1 (MYB proto-oncogene like 1)
- IL13RA2 (interleukin 13 receptor subunit alpha 2)
- DKK1 (dickkopf Wnt signaling pathway inhibitor 1)
- PHLDA2 (pleckstrin homology like domain family A member 2)
- STX1A (syntaxin 1A)
- DUSP4 (dual specificity phosphatase 4)
- PRSS2 (serine protease 2)
- FCER1A (Fc epsilon receptor Ia)
- SATB2 (SATB homeobox 2)
- TSPAN8 (tetraspanin 8)
- CD1E (CD1e molecule)
- LGALS4 (galectin 4)
- NIBAN1 (niban apoptosis regulator 1)
- HLA-DQA1 (major histocompatibility complex, class II, DQ alpha 1)
- SGK1 (serum/glucocorticoid regulated kinase 1)
- XIST (X inactive specific transcript)
- CD44 (CD44 molecule (IN blood group))
- OPHN1 (oligophrenin 1)
- IFI16 (interferon gamma inducible protein 16)
- PLAT (plasminogen activator, tissue type)
- BCAT1 (branched chain amino acid transaminase 1)
- TNC (tenascin C)
- STK10 (serine/threonine kinase 10)
- GAL (galanin and GMAP prepropeptide)
- LGR5 (leucine rich repeat containing G protein-coupled receptor 5)
- AK4 (adenylate kinase 4)
- CLEC2B (C-type lectin domain family 2 member B)
- FABP5 (fatty acid binding protein 5)
- PMP22 (peripheral myelin protein 22)
- TMEM158 (transmembrane protein 158)
- PRSS3 (serine protease 3)
- ANXA1 (annexin A1)
- RRM2 (ribonucleotide reductase regulatory subunit M2)
- TFDP1 (transcription factor Dp-1)
- EMP1 (epithelial membrane protein 1)
- LYZ (lysozyme)
- IL7R (interleukin 7 receptor)
- ALDH1A2 (aldehyde dehydrogenase 1 family member A2)
- FOSL1 (FOS like 1, AP-1 transcription factor subunit)
- EDEM1 (ER degradation enhancing alpha-mannosidase like protein 1)
- SLC43A3 (solute carrier family 43 member 3)
- EVI2A (ecotropic viral integration site 2A)
- HBEGF (heparin binding EGF like growth factor)
- SLCO4A1 (solute carrier organic anion transporter family member 4A1)
- IFRD2 (interferon related developmental regulator 2)
- EGR1 (early growth response 1)
- DUSP6 (dual specificity phosphatase 6)
- WNT5A (Wnt family member 5A)
- IER3 (immediate early response 3)
- ETV5 (ETS variant transcription factor 5)
- TIAM1 (TIAM Rac1 associated GEF 1)
- FXYD5 (FXYD domain containing ion transport regulator 5)
- UPP1 (uridine phosphorylase 1)
- TGFA (transforming growth factor alpha)
- HK2 (hexokinase 2)
